Organism: Rattus norvegicus
Source: Enrichr library DrugMatrix
Set type: genes differentially expressed in rat or human cells and tissues after a compound
Resource: https://ntp.niehs.nih.gov/drugmatrix/

Up-regulated or higher (307):
Slc25a3, Myh9, Slc27a2, Psma5, Emc3, Cebpa, Rnf5, Gnpnat1, Nsdhl, Nek7, Slc2a2, Nudt4, Rheb, Klkb1, Slc37a4, Msmo1, Cpeb4, Gclc, Ppm1b, Nme1, Uqcrc2, Crem, Rex1bd, P4hb, Ces1e,
Atp5f1c, Clpx, Tmem205, Hoga1, Slc40a1, Mrpl17, RGD1564906, Naxe, Ndufb8, Pxmp2, Nop9, Hp, Akr7a3, Plpp5, Ebpl, Ndufa5, Cd302, St3gal6, Psma4, Tmem97, Pon1, Kdelr1, Glyatl2, Bola3, Pawr,
Copz1, Nme2, Rps3a, Zfyve21, Minpp1, Ttn, Npc2, Ppif, Tmem126a, Tpsb2, Cmpk1, Dram2, Psmd2, Ccdc12, Pgrmc1, Sccpdh, Timm23, Tubb4b, Gdi2, Prdx1, Srsf5, Rhoa, Vdac2, Slco1a1, Cycs,
Psmc1, Gamt, Chka, Rcl1, Hsd17b12, Rack1, Ldhd, Fgf2, Cyp51, Tpm4, Mtarc1, Rnf139, Tceal8, Acaa2, Bpnt1, Rps10, Furin, Cstb, Tst, Pck1, Dhtkd1, Pdk1, Sephs1, Selenof, Rab5if,
Lyve1, RGD1565157, Lmbrd1, Ninj1, Gstm1, Gsta3, Mpc1, Dpyd, Akr1c14, Eif2s1, Cisd1, Adi1, Tat, Akr1d1, Gsta2, Acox2, Ppp2r1b, S100a16, Bet1, Papolb, Atp5mc2, RGD1561181, Ugp2, Hmgn1, Retsat, Rpsa,
Bkgd, Uso1, Rps20, Calm2, Eef2, Mtch2, Klf9, Atp5mc1, Tm9sf2, Psmb3, Clu, Avpr1a, Ddc, Gstt3, C1qbp, Uox, Rpl6, Ptgr1, Apoc1, Dnajc3, Mrpl53, UGT1A6, Pbld1, Dhrs3, Fads1,
Isca1, F5, Echs1, Ppp1r3c, Dhrs1, Tcea3, Nme3, Samm50, Gsr, Cavin3, Cth, Cd1d1, Rps6, Epcam, Ak3, Canx, Txn1, Mif, Mrps35, Camk1, Retreg1, Acsl1, Tmt1a, Sec22b, Sod1,
Hspe1, Gnai3, Serpind1, Ndufaf8, Ube2b, Rdh11, Ctsc, Trappc6a, Srsf11, Litaf, Hprt1, RGD1565889, Reep6, Cpped1, Cyp3a23-3a1, Emc2, Smpd1, Tbce, Cyp2c6, Nqo1, Npm1, Trap1, Gckr, Ahcy, Cbr4,
Pecr, Kat2b, Tmed9, Vps29, Hspb8, Pnp, Atp5po, Slc19a2, Rpl10a, Pfdn1, Ces1c, Ppa1, Rab11a, Cyb5b, Stradb, Pigr, Selenbp1, Cdc50a, Stau1, Ephx1, Urah, Jtb, Cyp2c11, Maob, Sdhd,
Apoa1, Abcc2, Hibadh, Usp5, Galnt11, Me1, Fkbp11, Ivns1abp, Rps19, Ssr2, Cops9, Pgam1, Dstn, Dnaja2, C4bpa, Ndufa3, Pdk4, Sod2, Il1rap, Slc22a1, Ftcd, Apoa5, Otc, G3bp2, Cept1,
Timcc, Tmed2, Gda, Pdia3, Nit1, Hmgcs1, Cdo1, Rpl10, Nit2, Acaa1b, Fmo3, Atp6ap2, Hadh, C5l1, Atosa, Cul3, Wbp2, Phb2, Maf1, Tram1, LOC120101643, Abcc3, Comt, Sdf2l1, Rps15,
Ccs, Fkbp1a, Cd14, Cyp3a18, Ethe1, Atp5pb, Enpp2, Hmgcr, Prodh2, Rps17, Cldn3, Acsl3, Creg1, Serpina10, Azgp1, Mst1, Itm2c, Cpb2, Rpl32, Ugdh, Polg2, Cyb5a, Tmem14c, Fth1, Serp1,
Atf3, Sc5d, Gstt1, Aox1, Ugt2b15, Rnls

Down-regulated or lower (293):
Pgap2, Plg, Slpi, Ubqln1, Gars1, Ssx2ip, Cbs, Tcp1, Tacr1, Ltbp4, As3mt, Mgst1, Zfp36l1, Ttc13, Lcat, Abhd8, Ctsf, Cyp4f6, Insig2, Bckdhb, Dapk1, Acadm, Pts, Nlgn2, Scrn2,
Abcb11, Dmgdh, Notch2, Acadvl, Man1a1, Serpini2, Vtn, Apcs, Tagln2, Aldh3a2, Osgin1, Nptxr, Adtrp, Oaf, Dynll1, Flna, Grpel1, Acadl, Hmga2, Mbl1, Acox1, Ndufb7, Cyp2e1, Rrp7a, Os9,
Slc22a18, Nr1h4, Sorbs1, Glod5, Rdh16, Sdhb, Ptpn11, Hal, Etfb, Ndufs7, Asgr1, Map2k5, Slc22a7, Acta2, Pgap6, Ebp, Dab2ip, Hacl1, Tsku, Rnase4, Fcgrt, Atp5f1a, Swi5, Dynlt3, Khk,
Papss2, Prdx4, F10, Apoa2, Zfand6, Tlnrd1, Tpt1, Vegfa, Atp5mc3, Adh1c, Acat1, Grn, Gjb1, Fetub, Prodh1, Fcna, Hnrnpm, Tmed7, Isca2, Rpl39, Proc, Mpst, Pttg1ip, A2m, C1qa,
Mrps5, Mmp2, Serpina3n, Ghdc, Lage3, Serpina3m, Banf1, Eef1b2, Tmem256, Ctdsp1, Cox7b, Scp2, Cpt1a, Sparc, Abcc6, Luc7l2, Fasn, Cyp7a1, Mrpl42, Prelid1, Txnip, Stard10, SULT1C1, Enpep, Rnf10,
Hsd3b7, Btf3, Tsc22d1, Jchain, Rbp1, Mtarc2, Alas2, Adora3, HSD3B, Cdv3l1, Apoe, Ndufv2, Cisd3, Acly, Prph, Tbca, Cdc42, Hand1, Uba2, Marchf6, Atp6v0b, C9, Srd5a1, Ndufb5, Creld2,
Cd63, C5h1orf210, Dcxr, Atp1b1, Glul, C3, Tyrobp, Spp2, Gnb1, Mxd4, Clcn1, Popdc2, Cxxc5, Papola, G0s2, Asic3, Akap4, Fads2, C1qc, Faap24, Rbis, Pah, Sult1e1, Manf, G6pc1,
Gnmt, Syvn1, Snw1, Hsd17b6, Agt, Gys2, Chst10, Sars1, Tln2, Slc10a1, Dusp7, Lipc, Stac3, Sephs2, Macrod1, Kynu, Alb, Anp32e, Fh, Icam1, Cops6, Tmem150a, Fbp1, Tgoln2, Ldha,
Nrep, Lypla2, Gc, Hadhb, Slc6a13, Srm, Sult1a1, Hrg, C1qb, Dusp11, Xpo7, Ndufb10, Enpp3, Psmd4, Hsd17b10, Ca3, Ehhadh, Rfc1, Sar1b, Uqcrh, Havcr1, Mat1a, Kcna2, Cox5a, Cyp2a2,
Gchfr, Gbe1, Alad, Cxcl12, Serpina3c, Aadat, Capn15, Acads, Mgat3, Serbp1, Inmt, Son, Clec4f, Dusp2, Pacc1, Ibsp, Atp2b1, Masp2, Larp4b, Shfl, C2, Ccl6, Eif5, Cd74, Sert1,
Depp1, Id2, Sult2a1, Decr1, Kank1, Crat, Pabir1, Scn4a, Sts, Smim14, Amacr, Nomo1, Pemt, Ldhal1, Vps51, Upb1, Fabp7, Rarres2, Rpl29, Ankrd13c, Stmn1, Cyp2c22, Mgat4b, Gspt1, Selenop,
Nupr1, Esd, Ang, Itih3, RT1-Da, Fabp1, Smad5, Hspa5, Inhbe, Abi1, Phlda3, Hspa8, Pklr, Thap3, Tmem135, Herpud1, Inpp5d, Fmo1

Gene list: Tinidazole-1200 mg/kg in CMC-Rat-Liver-5d
